Organism: Homo sapiens
Source: Harmonizome dataset LINCS L1000 CMAP Signatures of Differentially Expressed Genes for Small Molecules
Set type: small molecule perturbation
Association: gene-small molecule associations by differential expression of gene following small molecule perturbation
Measurement: gene expression by L1000 assay

Increased expression (59):
CA12, HOOK2, S100A9, TUBA4A, SLC5A3, HMOX1, MEST, LAPTM4B, ZNF331, SPART, CLDN10, MAP7, DDX17, KCTD12, UCHL1, DYNLT3, CLIC4, GPNMB, WDR7, PDGFRA, ME1, TXNRD1, ARHGEF3, CHI3L1, BAG3,
KIF5C, PLA2G2A, ZNF586, HERPUD1, 1060P11.3, DNAJB1, EPAS1, KAZN, ZNF395, EPHX1, FTH1, TSPYL5, VSIG4, GCLM, CASP3, SLC26A2, FCGR2B, FKBP11, CD163, TPST2, HSPA1A, DCN, SSBP2, GRIA2, HOXC10,
AGAP1, PTGIS, IGKV4-1, PLIN2, IGFBP5, CSRP1, SMAD1, MFAP5, ARMCX2

Decreased expression (56):
- NR2F1 (nuclear receptor subfamily 2 group F member 1)
- PIP (prolactin induced protein)
- FABP4 (fatty acid binding protein 4)
- VSNL1 (visinin like 1)
- CDKN1C (cyclin dependent kinase inhibitor 1C)
- KMO (kynurenine 3-monooxygenase)
- IGHM (immunoglobulin heavy constant mu)
- YWHAE (tyrosine 3-monooxygenase/tryptophan 5-monooxygenase activation protein epsilon)
- EDNRB (endothelin receptor type B)
- CXCL10 (C-X-C motif chemokine ligand 10)
- ALDOB (aldolase, fructose-bisphosphate B)
- ANG (angiogenin)
- SERPINA1 (serpin family A member 1)
- CYP3A5 (cytochrome P450 family 3 subfamily A member 5)
- IGF2BP3 (insulin like growth factor 2 mRNA binding protein 3)
- PLP1 (proteolipid protein 1)
- UGT2B28 (UDP glucuronosyltransferase family 2 member B28)
- TUBA1A (tubulin alpha 1a)
- CCL5 (C-C motif chemokine ligand 5)
- GBP1 (guanylate binding protein 1)
- GOLGA8B (golgin A8 family member B)
- PAN2 (poly(A) specific ribonuclease subunit PAN2)
- SORD (sorbitol dehydrogenase)
- EZR (ezrin)
- TSPAN8 (tetraspanin 8)
- CNDP2 (carnosine dipeptidase 2)
- CFHR4 (complement factor H related 4)
- MME (membrane metalloendopeptidase)
- FABP7 (fatty acid binding protein 7)
- CPS1 (carbamoyl-phosphate synthase 1)
- TMEM176A (transmembrane protein 176A)
- KRT8 (keratin 8)
- CYB5A (cytochrome b5 type A)
- CAV1 (caveolin 1)
- FAIM (Fas apoptotic inhibitory molecule)
- NEBL (nebulette)
- IL7R (interleukin 7 receptor)
- HMG20B (high mobility group 20B)
- ZFP36L1 (ZFP36 like 1 zinc finger CCCH-type)
- CCL2 (C-C motif chemokine ligand 2)
- CDKN1B (cyclin dependent kinase inhibitor 1B)
- IL1B (interleukin 1 beta)
- ALCAM (activated leukocyte cell adhesion molecule)
- PXDN (peroxidasin)
- GPRC5A (G protein-coupled receptor class C group 5 member A)
- BIRC3 (baculoviral IAP repeat containing 3)
- MUC2 (mucin 2, oligomeric mucus/gel-forming)
- CD24 (CD24 molecule)
- HLF (HLF transcription factor, PAR bZIP family member)
- PHLDA1 (pleckstrin homology like domain family A member 1)
- LGR5 (leucine rich repeat containing G protein-coupled receptor 5)
- ETS1 (ETS proto-oncogene 1, transcription factor)
- CD9 (CD9 molecule)
- GOLGA8A (golgin A8 family member A)
- LEF1 (lymphoid enhancer binding factor 1)
- FPGS (folylpolyglutamate synthase)

Gene set: BRD-K96799727_-666_MDST8_6.0_h_10.0_um
